Set: Ahr KO mouse GSE44715 sample 1466
Species: Mus musculus
Database: Enrichr library Gene Perturbations from GEO
Study: GSE44715
Set type: genes differentially expressed after knockdown, knockout, mutation or overexpression of the named gene
Resource: http://www.ncbi.nlm.nih.gov/geo/

Up-regulated or higher (355):
A4galt, Aard, AB124611, Abcb4, Abcd3, Abhd17b, Acer3, Adam17, Adgre5, Adi1, Adk, Adrb2, ADSS, Ahsa1, Amigo2, Anp32e, Anxa1, Anxa3, Ap2m1, Apoe, Arhgap45, Arid3a, Arl2, Arl5a, Arl8b,
Armcx2, Atg16l1, Atp13a2, Atp5mc2, Atp6v1a, Atp6v1b2, Atp6v1e1, Atp8b1, B230219D22Rik, B4galt4, Bcl11a, Bex3, Bhlhb9, Bmal1, Btbd1, Calm2, Cpb1, Casp3, Cat, Cbr1, Ccar1, Ccdc126, Ccl7, Ccn5, Ccr5,
Cd180, Cd24a, Cd300lb, Cd81, Cela1, Cfdp1, Chil3, Chmp1b2, Chst11, Churc1, Cited4, Clec4d, Clec4n, Cmtm6, Cnn3, Cntnap2, Cox7a2l, Coxfa4l3, Crebl2, Cyld, Cyria, Dctn6, Ddx25, Dhcr7, Dlg3,
Dnaja4, Dnajc7, Dnm1l, Dok2, Dusp2, Dynll1, Dyrk3, E2f6, Ebi3, Ednra, Eef1g, Eepd1, Ehd4, Eif1b, Elf1, Enc1, Enpp5, Epdr1, Ercc6l2, Esco2, Esyt2, Etfb, Evi2a, Fam107b, Fam221a,
Fdps, Ffar2, Fh1, Fkbp9, Flcn, Fut4, Fut8, Fyb1, Gadd45a, Galnt1, Galnt10, Galnt18, Galnt3, Gask1b, Gbp10, Gbp11, Gbp3, Gch1, Gdf15, Gfi1b, Ghitm, Gltp, Gm5544, Gp5, Gpx3,
Gramd1b, Grb10, Greb1, Grtp1, Gsto1, Gusb, Gyg1, H2-DMa, H2-Oa, H2-Ob, Haus8, Havcr2, Hbb-b2, Hbb-bt, Hbb-y, Hdac1, Hdc, Hikeshi, Hmgn1, Hmgn3, Hmox2, Hsbp1, Hsd11b1, Hsd17b10, Hycc1,
Hyi, Dap, Idh1, Ifi47, Ifngr1, Il11ra1, Il18r1, Il1b, Insyn1, Iqsec3, Irag2, Itgb2, Itpr1, Kbtbd2, Khsrp, Mpp1, Klf1, Krcc1, Krt86, Lamp1, Lgals3bp, Lgals8, Lipa, Lonrf1, Lsm10,
Lst1, Lxn, Ly6c1, Ly96, Lyz1, Lyz2, Man1a, Mapkbp1, Mcpt4, Mcpt8, Memo1, Hgf, Mid1ip1, Mkrn2, Mmgt2, Mob1a, Mpnd, Mrgprb1, Mrgprb2, Mrpl24, Mrpl52, Msmo1, Psap, Muc13, Nckap1,
Nek9, Nfkb1, Nfkbia, Ngfr, Nipa1, Nmb, Nmrk1, Nomo1, Nrgn, Nrn1, Nrp1, Nt5c3, Nuak2, Oat, Optn, Ormdl3, Oxct1, P2rx1, Paics, Pbxip1, Pcbp1, Pcbp2, Pde8a, Pdha1, Pdlim1,
Pdzk1ip1, Phlda1, Phlda2, Phpt1, Pi4ka, Pik3cb, Pip5k1b, Plau, Plekhb2, Pold4, Poln, Pomp, Ppif, Ppp2r1a, Prdx3, Prg2, Pros1, Prss34, Psenen, Psmb9, Psmd10, Ptpru, Rab10, Rab11fip5, Rac2,
Ramp1, Ranbp9, Rapsn, Rbm38, Rbm43, Rbp1, Rftn1, Rnf5, Rragc, Rrm1, Rxylt1, S100a8, S100a9, Scand1, Scara5, Scd2, Sdsl, Sec11a, Sec14l2, Sel1l3, Selenos, Serp1, Serpinb2, Serpinb6b, Sgms1,
Spp1, Sgsm1, Sh3bgrl, Sirpa, Skap2, Slc10a3, Slc13a2, Slc29a1, Slc2a1, Slc38a5, Slc39a8, Slc6a12, Slc9d1, Slpi, Smarca1, Smim5, Snx10, Snx24, Acat2, Sod1, Sord, Sort1, Spink4, Srm, Srsf9,
St13, St3gal1, St3gal5, Stk25, Sucnr1, Sugp2, Sumo3, Svs4, Syn2, Syngr1, Tceal8, Tceal9, Tcf4, Tcn2, Tcp1, Tek, Tfb2m, Tfg, Tfrc, Tgm2, Tlr2, Tmem14c, Tmem158, Tmem176b, Tmem40,
Tmem86a, Top1, Tpp1, Tpsab1, Tra2a, Trib2, Trim30a, Trp53, Tsen15, Tsg101, Tspan32, Tspoap1, Twist2, Uap1, Ublcp1, Uchl3, Ufc1, Unc13b, Usp22, Usp33, Vdac3, Vegfb, Vps35, Vrk3, Whr1,
Wtip, Xpr1, Ywhaq, Zfp326, Zfpm1

Down-regulated or lower (245):
Eno1b, Gpr141, Magohb, Cstf3, Rps27l, Abi3, Csrnp1, Ptma, Gfod1, Hs3st1, Klf2, Ubc, Ubb, Plgrkt, H2ac15, Erich5, Scin, Tnfaip8, Sav1, F2r, Fermt2, Noct, Fxyd5, Tyrobp, Tjp1,
Klf9, Cenpb, Lcp1, Zxda, Hnrnpll, Runx1, H1f0, Lypla2, Aldh3a1, Fth1, Mmp7, Mtss1, Cd9, Nxpe4, Gadd45g, Ifrd1, Asb2, Oit3, Rpl22l1, Cd53, Csf2rb, Junb, Pecam1, Sap30, Mns1,
Ddx41, Itgb7, Ttc27, Klf13, Rnf113a2, Avil, Gata2, Tmtc2, H2ac12, Capn2, Gapdh, Tmprss7, Tph1, Emb, Irs2, Arhgap20, Tbc1d10c, Ints1, Stt3b, Lgals3, H2ac22, Lmo4, Osm, S100a10, Calca,
Cd34, Sem1, Lilrb4b, Sbk1, Ltb4r1, Tnfaip3, Rpl37a, Slco2b1, Klk8, Pold1, Myo1g, Rps14, Heatr5a, Acap1, Cadps2, Sqstm1, Chsy1, Aqp9, Zyx, Pim3, Ank, Ckmt1, Btg1, Large1, Ptms,
Ppa1, Tuba8, Pepf, Kcnab2, Spns3, Ahrr, Cytip, Pdgfa, Rab3d, Otulinl, Cd96, Shisa2, Tshz3, Ubash3b, Zbtb2, Rhbdl2, Hrc, Mmd, Cd93, Plekha2, Rgs12, Prkcb, Fos, Ccnd2, Rack1,
Myh9, Traf7, Med28, Pgls, Mdfic, Lat, Dennd1c, Ifitm2, Hic1, Txnrd1, Marchf8, Lrpap1, Rgs9, Aldh3a2, Irag1, Ccnl1, H3c4, Cma1, Id2, Grm6, Adgrg3, Emilin2, Il10ra, Spink2, Rgs1,
Pigz, Ddit4, Ell, Osgin1, Tmem154, Slc6a9, Lztr1, Zfand2a, Tmsb4x, Ier3, Rap1gap2, Coro1c, Rpp25, Tiam1, Ctsg, Nme1, Ifitm3, Usp18, S100a6, Tmem51, Anpep, Gramd4, Rgs10, Tspan8, Laptm5,
Myadm, Ovca2, Hgfac, Dusp1, Klra2, Rpl10, Hk2, Rplp1, Anxa5, Fam111a, Rsu1, Vwf, Ly6a, Smim3, Plscr1, Rps21, Plk3, Dmwd, Slc2a6, Lpar6, Pxdc1, Scarf2, Cdkn1a, Lpar1, Il1r2,
Glul, Epop, Cd69, Gpr176, Samd9l, Rgs19, Scd1, Fgl2, Kcnn4, Stau2, Igfbp5, Ifitm1, Mif, Dennd3, Gpr146, Rnu6, Ptprg, Emp1, Rec8, Elovl5, Cyp1b1, Vegfc, Ccl4, Cpa3, Tbc1d8,
Ncf4, Asphd2, Acot11, Tesk1, Fau, Cx3cr1, Tpsb2, Egr1, Csf2rb2, Errfi1, Rpl35a, LHFP, Niban2, Rpl19, Rps20, H2az1, Cd244a, Adora2b, Ddx3x, Prf1
